CPC018 HT29 6H-gw 0742-10.0
Homo sapiens, Enrichr library LINCS L1000 Chem Pert

Set type: genes differentially expressed after treatment with a drug or compound
Resource: https://clue.io/

Up-regulated or higher (14):
FYN, BCL2L10, MSH6, BABAM2, GUF1, SKIC2, CDK10, CPN2, ERG28, BLOC1S1, PTK2B, ICAM3, ECEL1, HSPH1

Down-regulated or lower (16):
ALDH9A1, ALDOA, ATP6V0A1, CLEC1B, CLEC2B, DTX2, EFCAB11, EIF1AX, EPAS1, ITSN1, L1CAM, MVB12B, NRG1, PMS2P5, SLC27A3, SOX11
